MGS900 Murine age6wk TA Runx1 KO denervated v WT GSE4411
Mus musculus, Enrichr library SysMyo Muscle Gene Sets

Study: GSE4411
Set type: genes differentially expressed in disease samples or models against controls
Resource: http://sys-myo.rhcloud.com/

Down-regulated or lower (124):
Sh3bgr, Ric8b, Fitm2, Perm1, Irs1, Asb12, Phkg1, Capn3, Slc37a4, Gpd1, Palld, Ky, Nudt4, Mn1, Dennd4b, Fsd2, Agl, Angpt1, Ptp4a3, Coq10a, Ca14, A430046D13Rik, Trim35, Wfdc1, Hhatl,
Lrrc39, Atp8a1, Tuba8, Trp53inp2, Frzb, Paqr9, Gys1, Cul3, Slc4a4, Tnks2, Pfkfb1, Synpo2l, Actn2, Fzd7, Slc2a4, Rxrg, Kcnc1, Il15, Dlat, Qrsl1, Dusp1, Slc16a3, Abtb2, Trak1, Eml1,
Tmem65, Pstk, Pde7a, Rpl3l, Vegfa, Tpi1, Egflam, St3gal6, Dmd, Maf, Pkia, Pitpnc1, Adk, 2310002L09Rik, Fkbp3, Itgb1bp2, Noct, Yipf7, Ntf5, Ppp2r3a, Rilp, Neu2, Pdp1, Fbp2, Hrc,
Sh3kbp1, Dhrs7c, Lrrc38, Serpine2, Tspan3, Sdhd, Tmem25, Map2k6, Kcnn2, Smco1, Ak1, Ces1d, Clic5, Sel1l3, 2310015K22Rik, Mlf1, Kcna7, Pptc7, Rab40b, Arhgap20, Mtfp1, Hccs, Nrep, Apobec2, Cdc42ep2,
Lynx1, Txlnb, Asb18, Ppm1l, Oxnad1, Kcng4, Smox, Slc15a5, Zfp46, Kbtbd13, Actr3b, Itpr1, Strn3, Nqo2, Eno3, Arhgef6, Dtna, Abcb4, Phtf2, Apbb2, Klhdc3, Itgb6, Rasgrp3, Art3
